telenzepine-5096
Homo sapiens, Harmonizome dataset CMAP Signatures of Differentially Expressed Genes for Small Molecules

Set type: small molecule perturbation
Association: gene-small molecule associations by differential expression of gene following small molecule perturbation
Measurement: gene expression by microarray

Increased expression (96):
- PDLIM5 (PDZ and LIM domain 5)
- MDFI (MyoD family inhibitor)
- TBC1D8B (TBC1 domain family member 8B)
- UBE3A (ubiquitin protein ligase E3A)
- MYO1F (myosin IF)
- TAS2R10 (taste 2 receptor member 10)
- CD68 (CD68 molecule)
- DMRT1 (doublesex and mab-3 related transcription factor 1)
- CEACAM4 (CEA cell adhesion molecule 4)
- CD58 (CD58 molecule)
- SERPINB9 (serpin family B member 9)
- ARHGEF10 (Rho guanine nucleotide exchange factor 10)
- CD40 (CD40 molecule)
- GAS7 (growth arrest specific 7)
- SYNE3 (spectrin repeat containing nuclear envelope family member 3)
- AGO4 (argonaute RISC component 4)
- HIC2 (HIC ZBTB transcriptional repressor 2)
- SORBS1 (sorbin and SH3 domain containing 1)
- PBX1 (PBX homeobox 1)
- DRICH1 (aspartate rich 1)
- ZNF76 (zinc finger protein 76)
- GRM8 (glutamate metabotropic receptor 8)
- PDZK1 (PDZ domain containing 1)
- ATP2B2 (ATPase plasma membrane Ca2+ transporting 2)
- NFKBIB (NFKB inhibitor beta)
- GP1BA (glycoprotein Ib platelet subunit alpha)
- TRMT9B (tRNA methyltransferase 9B (putative))
- PRB1 (proline rich protein BstNI subfamily 1)
- PDE4DIP (phosphodiesterase 4D interacting protein)
- HSPA6 (heat shock protein family A (Hsp70) member 6)
- MEG3 (maternally expressed 3)
- BTBD7 (BTB domain containing 7)
- LYL1 (LYL1 basic helix-loop-helix family member)
- DZIP1 (DAZ interacting zinc finger protein 1)
- ALDH4A1 (aldehyde dehydrogenase 4 family member A1)
- NFIB (nuclear factor I B)
- CRMP1 (collapsin response mediator protein 1)
- MICAL2 (microtubule associated monooxygenase, calponin and LIM domain containing 2)
- VPS37A (VPS37A subunit of ESCRT-I)
- CAPN3 (calpain 3)
- RAB11FIP3 (RAB11 family interacting protein 3)
- CEP295 (centrosomal protein 295)
- CEBPA (CCAAT enhancer binding protein alpha)
- APOBEC3G (apolipoprotein B mRNA editing enzyme catalytic subunit 3G)
- RBM12B (RNA binding motif protein 12B)
- CCDC28B (coiled-coil domain containing 28B)
- TSKU (tsukushi, small leucine rich proteoglycan)
- SOX5 (SRY-box transcription factor 5)
- THOC5 (THO complex subunit 5)
- PODNL1 (podocan like 1)
- CDHR2 (cadherin related family member 2)
- BGN (biglycan)
- MYO1B (myosin IB)
- ESR1 (estrogen receptor 1)
- GRIA3 (glutamate ionotropic receptor AMPA type subunit 3)
- TLR4 (toll like receptor 4)
- KRT8P12 (keratin 8 pseudogene 12)
- DOK1 (docking protein 1)
- SH2B1 (SH2B adaptor protein 1)
- SOX4 (SRY-box transcription factor 4)
- NR2F6 (nuclear receptor subfamily 2 group F member 6)
- CYP2E1 (cytochrome P450 family 2 subfamily E member 1)
- BRINP2 (BMP/retinoic acid inducible neural specific 2)
- CEMP1 (cementum protein 1)
- THAP3 (THAP domain containing 3)
- CFHR2 (complement factor H related 2)
- HHAT (hedgehog acyltransferase)
- NNMT (nicotinamide N-methyltransferase)
- INE1 (inactivation escape 1)
- GK3 (glycerol kinase 3)
- HDAC7 (histone deacetylase 7)
- C14orf93 (chromosome 14 open reading frame 93)
- PDGFRA (platelet derived growth factor receptor alpha)
- JHY (junctional cadherin complex regulator)
- CMKLR2 (chemerin chemokine-like receptor 2)
- RARG (retinoic acid receptor gamma)
- NRXN2 (neurexin 2)
- HOXB5 (homeobox B5)
- KRTAP1-3 (keratin associated protein 1-3)
- TNPO3 (transportin 3)
- DALRD3 (DALR anticodon binding domain containing 3)
- IL1RAPL2 (interleukin 1 receptor accessory protein like 2)
- SAMD9 (sterile alpha motif domain containing 9)
- EXOSC2 (exosome component 2)
- TNS1 (tensin 1)
- GJA4 (gap junction protein alpha 4)
- NPR1 (natriuretic peptide receptor 1)
- PPP1R2C (PPP1R2 family member C)
- RAB26 (RAB26, member RAS oncogene family)
- ENG (endoglin)
- NPY6RP (neuropeptide Y receptor Y6, pseudogene)
- ANGEL2 (angel homolog 2)
- PSD4 (pleckstrin and Sec7 domain containing 4)
- MOCS1 (molybdenum cofactor synthesis 1)
- GCNT3 (glucosaminyl (N-acetyl) transferase 3, mucin type)
- FOXN3 (forkhead box N3)

Decreased expression (99):
- LMCD1 (LIM and cysteine rich domains 1)
- CLIP4 (CAP-Gly domain containing linker protein family member 4)
- PTK6 (protein tyrosine kinase 6)
- LRFN3 (leucine rich repeat and fibronectin type III domain containing 3)
- ANXA10 (annexin A10)
- CNKSR1 (connector enhancer of kinase suppressor of Ras 1)
- HSD17B2 (hydroxysteroid 17-beta dehydrogenase 2)
- ZNF34 (zinc finger protein 34)
- RGS17 (regulator of G protein signaling 17)
- GPRIN2 (G protein regulated inducer of neurite outgrowth 2)
- KRT86 (keratin 86)
- TXK (TXK tyrosine kinase)
- LRRK1 (leucine rich repeat kinase 1)
- ZNF225 (zinc finger protein 225)
- MX1 (MX dynamin like GTPase 1)
- TPRA1 (transmembrane protein adipocyte associated 1)
- PAFAH1B2 (platelet activating factor acetylhydrolase 1b catalytic subunit 2)
- TRIM25 (tripartite motif containing 25)
- SRBD1 (S1 RNA binding domain 1)
- GNA13 (G protein subunit alpha 13)
- LOC730101 (uncharacterized LOC730101)
- PGPEP1 (pyroglutamyl-peptidase I)
- GSR (glutathione-disulfide reductase)
- ZNF702P (zinc finger protein 702, pseudogene)
- WDR18 (WD repeat domain 18)
- QSER1 (glutamine and serine rich 1)
- STAG3L4 (STAG3 cohesin complex component like 4 (pseudogene))
- RNF126P1 (ring finger protein 126 pseudogene 1)
- TAF15 (TATA-box binding protein associated factor 15)
- TUBG2 (tubulin gamma 2)
- DENND4A (DENN domain containing 4A)
- GMEB1 (glucocorticoid modulatory element binding protein 1)
- MED15 (mediator complex subunit 15)
- CDK6 (cyclin dependent kinase 6)
- CAPN15 (calpain 15)
- ELOVL4 (ELOVL fatty acid elongase 4)
- TFAP4 (transcription factor AP-4)
- MAP3K20 (mitogen-activated protein kinase kinase kinase 20)
- PALMD (palmdelphin)
- MUC3B (mucin 3B, cell surface associated)
- BDH1 (3-hydroxybutyrate dehydrogenase 1)
- SCML2 (Scm polycomb group protein like 2)
- NRSN2 (neurensin 2)
- GRPR (gastrin releasing peptide receptor)
- GDAP1 (ganglioside induced differentiation associated protein 1)
- ZNF816 (zinc finger protein 816)
- IKZF5 (IKAROS family zinc finger 5)
- SPAG16 (sperm associated antigen 16)
- ZNF254 (zinc finger protein 254)
- ADGRG2 (adhesion G protein-coupled receptor G2)
- BCAS3 (BCAS3 microtubule associated cell migration factor)
- SFMBT1 (Scm like with four mbt domains 1)
- NPM3 (nucleophosmin/nucleoplasmin 3)
- CDIP1 (cell death inducing p53 target 1)
- PID1 (phosphotyrosine interaction domain containing 1)
- VWA1 (von Willebrand factor A domain containing 1)
- MFSD6 (major facilitator superfamily domain containing 6)
- IL22 (interleukin 22)
- SIRAL2 (SIR2 antiphage like 2)
- GALT (galactose-1-phosphate uridylyltransferase)
- MFHAS1 (multifunctional ROCO family signaling regulator 1)
- CPAP (centrosome assembly and centriole elongation protein)
- MYL12A (myosin light chain 12A)
- CNNM1 (cyclin and CBS domain divalent metal cation transport mediator 1)
- H2BC11 (H2B clustered histone 11)
- H1-3 (H1.3 linker histone, cluster member)
- MTA2 (metastasis associated 1 family member 2)
- SENP7 (SUMO specific peptidase 7)
- TEAD3 (TEA domain transcription factor 3)
- DCAF17 (DDB1 and CUL4 associated factor 17)
- KIAA0319L (KIAA0319 like)
- KIAA1549L (KIAA1549 like)
- SHPK (sedoheptulokinase)
- IFI44L (interferon induced protein 44 like)
- MAGEH1 (MAGE family member H1)
- BEX1 (brain expressed X-linked 1)
- TMEM242 (transmembrane protein 242)
- CYP26B1 (cytochrome P450 family 26 subfamily B member 1)
- ZFP30 (ZFP30 zinc finger protein)
- AK5 (adenylate kinase 5)
- SCN8A (sodium voltage-gated channel alpha subunit 8)
- SLC12A8 (solute carrier family 12 member 8)
- POLL (DNA polymerase lambda)
- JUNB (JunB proto-oncogene, AP-1 transcription factor subunit)
- SETBP1 (SET binding protein 1)
- MRPL46 (mitochondrial ribosomal protein L46)
- BTF3P12 (basic transcription factor 3 pseudogene 12)
- CHST11 (carbohydrate sulfotransferase 11)
- MICAL3 (microtubule associated monooxygenase, calponin and LIM domain containing 3)
- FBXL7 (F-box and leucine rich repeat protein 7)
- SLC3A1 (solute carrier family 3 member 1)
- KCNN1 (potassium calcium-activated channel subfamily N member 1)
- ASPSCR1 (ASPSCR1 tether for SLC2A4, UBX domain containing)
- SPSB1 (splA/ryanodine receptor domain and SOCS box containing 1)
- PGCKA1 (PDCD10 and GCKIII kinases associated 1)
- ZNF668 (zinc finger protein 668)
- EDIL3 (EGF like and discoidin domains 3)
- FXN (frataxin)
- HOXA1 (homeobox A1)
